Organism: Homo sapiens
Source: Harmonizome dataset Tahoe Therapeutics Tahoe 100M Perturbation Atlas
Set type: drug perturbation
Association: gene-drug perturbation associations by differential expression of gene following drug perturbation
Measurement: gene expression by RNA-seq

Increased expression (100):
GPRC5A EZR EEF2 DSPP MYO1E ANXA2 THSD4 ITGA2 FAT1 ITPRID2 IMMP2L HSPA9 EEF1A1 NDRG1 TNFRSF10B PABPC1 LGR5 CCSER1 SERINC5 RPS3 MUC13 EIF4A2 VEGFA PRELID2 ENO1
HNRNPA2B1 GFPT1 PTPRG PTPRR VCL FLNB ATXN1 SRRM2 RPS12 TMTC2 RPS6KA5 EPHA2 AFDN CEACAM5 AHNAK DSG2 EIF4G2 CEMIP BACE2 LAMB3 SQSTM1 GCNT3 KLF5 ACTN4 S100P
MGAT5 KRT8 PDE4D SF3B1 P4HA1 DSG3 SPTBN1 EFNB2 CTNNA1 TMEM45B MYH9 ERC1 AGAP1 RERE SLC7A11 DUSP5 DSCAM FHL2 UGT1A6 RPL3 NUDT4 SERPINB1 KRT18 TPM3 DSC3
KDM7A LRRFIP1 SLTM UBE3C RABGAP1L CUX1 HSPA8 DGLUCY OSBPL10 JMY PICALM SEMA4B AFF1 EGFR MPRIP ELF3 FRMD5 RPS2 ANXA3 FAF1 TNFRSF21 ARRDC3 RAD51B LRBA VPS13C

Decreased expression (100):
RPLP1, GAPDH, TMSB10, RPS6, HSPA5, PTMA, HSP90B1, RPLP0, RPL12, TPT1, RPS23, MDM2, RPL23, RPS27, RPL9, RPL27A, RPS19, RPL32, EIF1, RPS20, LDHA, RPL34, PRSS3, RPS5, MON2,
RPS24, S100A10, COPB2, RPL35A, HDLBP, RPL4, RPL31, RPS16, TMEM263, USP15, RPLP2, UACA, PDE8A, SEC24A, TMEM87A, PTEN, SEC31A, SERF2, RPL11, RPL17-C18orf32, STAT1, KIF13B, TSC22D2, EPS8, RRBP1,
SLCO1B3-SLCO1B7, YBX3, RPL10A, CCNG1, RBM25, RPL14, PTPRK, ERO1A, NACA, RPL18, GCC2, HNRNPH1, TAX1BP1, VDAC1, LMO7, ETNK1, EPSTI1, RIGI, ZC3H11A, RPS14, ARF4, GBE1, BTN3A3, CALM3, UQCRB,
TOMM20, KHDRBS1, TBL1XR1, CCNK, SEC61G, SAR1A, NRN1, HMGB2, FTL, NMD3, COG5, DIAPH3, ARHGAP29, COPS2, BTBD10, MORF4L2, ITGB5, NT5C2, RPL8, HMGB1, HMGA1, GOLGB1, OXSR1, TBCA, SEC24D

Set: Benztropine (mesylate)_LoVo
Benztropine (mesylate) perturbation in LoVo cell line (Tahoe Therapeutics)
